Gene list: CPC011 VCAP 24H-zafirlukast-10.0
Species: Homo sapiens
Database: Enrichr library LINCS L1000 Chem Pert
Set type: genes differentially expressed after treatment with a drug or compound
Resource: https://clue.io/

Up-regulated or higher (15):
ST3GAL5, ASGR2, ADAM18, APOC4, CEP135, NRG1, PROS1, ZNHIT1, ME2, ATF7IP, CHERP, ZRSR2, ERBB3, PKLR, ZPBP

Down-regulated or lower (12):
- PAGR1 (PAXIP1 associated glutamate rich protein 1)
- ZWILCH (zwilch kinetochore protein)
- FOXG1 (forkhead box G1)
- ZWINT (ZW10 interacting kinetochore protein)
- DTNA (dystrobrevin alpha)
- IQGAP1 (IQ motif containing GTPase activating protein 1)
- CCKBR (cholecystokinin B receptor)
- AKT1 (AKT serine/threonine kinase 1)
- HAVCR1 (hepatitis A virus cellular receptor 1)
- PATJ (PATJ crumbs cell polarity complex component)
- ZXDC (ZXD family zinc finger C)
- ZXDB (zinc finger X-linked duplicated B)
